Perturbed factor: RELA (DataSet_03_224)
Species: Homo sapiens
Database: KnockTF
Method: differential expression after knockdown or knockout of a transcription factor or cofactor; direction is not given

Most changed genes, in the source's order (500):
NELL2 ASCL1 IFI6 CLIC3 AGR3 FGF13 BST2 PSENEN BLNK NFKBIZ ACOT7 CHAC1 H2BC4 FSIP1 PCDH8 TMEM45A SNX8 PSAT1 APOD IFI44 SLC39A7 SAMD9 OSCP1 CALCR SLC7A11
RELA CHIC2 MSMB S100A2 COXFA4L3 SERTAD3 HPDL TPRA1 TGIF2 HES4 AOX1 PLEC PCK2 LOC286083 STT3A TFF3 NDP SYBU POLQ ZSWIM4 MAP3K12 STC2 ASCL3 LYPD6B SHISA2
SLC9A7 SCUBE2 NPM3 PCP4 PMAIP1 RRS1 AKR1C3 ZNF497 GDAP1 IFI27 DNM1 MUC16 ANP32E POLR1G RBM24 MMP26 PRM2 BIK CPE SLC43A2 PYGL LMNB1 TRIM23 ACTR3BP2 PHGDH
SLC22A13 STRADB FLYWCH2 CBS ANGPTL6 LOC340357 NPY1R IL40 KRT16 TIGD7 RPL39L SULF1 LGALS2 MYO16 LRP8 HLA-B ERC2 FAIM IGF1R PLEKHH1 GARS1 ELAPOR2 KRT3 CCNG2 ENC1
ELOVL2 PSMB9 RAI14 IRF9 ZNF280A SGO2 ALDH16A1 CHD1 HMCN1 FBXL19 YPEL3 IFI35 SNRNP40 MLLT11 ADAM2 KRT15 H2AC17 HAPLN1 ERBB2 PKIB PTPRN KHDC1 HERC5 HLA-C C3P1
ARPC4 ST3GAL5 CALB2 CHST8 ST6GALNAC2 IRF2 TPK1 FOXA1 ID1 LDAF1 TXNDC16 SCARNA15 TMEM160 BCAS1 DDX55 IL20 EMILIN3 ATRX KRT6A NEURL2 LINC01551 MTHFD2 NPHS2 SLC17A5 CTSD
H4C8 PKIA PPP4C CCDC137 GKN2 SLC16A2 YARS1 SYNGR4 DNAJC17 FHL1 DNMT3B FABP5 HNRNPL TWIST1 RSBN1 WASHC4 SOHLH2 DNAJB14 PCDHB8 HCP5 TIPARP OXCT1 ZBTB41 ELAPOR1 TMEM150C
FAM3D ZCCHC13 CNTD1 LOC100133315 PRDX5 SOX2 HOXC10 USP51 TEX10 S100A16 FHL2 WDR47 RAI2 UBN1 TLE2 LOC148696 LGALS3BP FAM170A DCXR ZNF154 RND1 TLR2 FAAH2 ASS1 MYO5C
BTBD2 PTCD2 PIP LDHAL6A MAGEA11 ACOT8 PCDH11X GUK1 SPDYE2 MID1IP1 GNE NCEH1 M6PR WNT2B GPX8 LONRF3 HACE1 AGPAT2 WBP2 CPB2 SLURP1 TLR5 TESC P2RY6 PNMA6A
BYSL DRC7 PLA2G12A PRPS2 MARCKS UROC1 CEBPG SLC16A6 TAAR8 DENND2B ELMO1 SARS1 PLEKHA7 RRAGB CCT8L2 NUBPL PUS7 TMEM176A LOC728819 WASF3 ANKRD27 PMS2P2 TMEM151A PATE2 SNTA1
SHISA9 SEMA5A TG H4C5 PPM1E HHEX KCNK4 GEMIN5 RAVER1 TAF1D CAMTA2 ANKRD30A NPY5R KRT9 FSCN2 SLC1A1 VASP ALDH6A1 PLCD4 P2RX5 CYSLTR2 ATP8B2 CIMAP2 NR1D2 PPP1R14C
RHOBTB1 HAAO GPNMB KLHL24 FXYD7 ANTKMT GRIPAP1 KRT23 LAMC1 PEG3-AS1 C5AR1 FOXO4 GABARAPL2 PPRC1 PRPF8 C9orf152 HEATR4 ZNF738 KMO SECISBP2L DNAJC3 SLC1A5 CYP11B2 CD48 EFCAB7
TARS1 DOCK10 PKDREJ PRKX ZFYVE1 CKB DNAJB8 GNRHR2 MAP7D1 SULT2B1 DDX4 RB1CC1 OR10J1 FOXR2 LDHC H2AC8 NEMP2 CES4A REG1B CEACAM6 ATP6V0B NANP TMEM267 ZNF584 TMEM117
CYS1 AHRR TIGD1 PSKH1 FUT1 RHPN2 LAMP3 ZNF646 SCIN CLVS1 CD81 ETNK1 PUS1 ZNF136 HGC6.3 GARIN6 TMEM154 NBPF4 SLITRK6 TOB2 CDC7 ORC1 OR6W1P MARK2 DARS2
ELMO3 RDH5 ORM1 AKR7A2 PLAC4 HLA-A TBC1D2 BSN BATF2 NEBL CDK14 PLPPR3 CD320 PNOC ACSL1 ADGRG2 ALOXE3 USP26 TSPAN5 MBOAT1 MYBL2 SPN SPINK13 NCKAP5 PTPRH
FBXW4P1 COL21A1 FZD7 TUBE1 ISLR2 NINJ2 RTP4 SIGMAR1 SLC13A4 UBE2S PM20D2 FLNA ZNF367 MAPK8IP1 KIF18A GSC YPEL5 KCNF1 RLN2 IGF2R AGR2 CCDC102A LEP UBE2L6 PKIG
CPB1 PIGW C2CD4C GAS5 DIRAS2 HEPACAM2 DNAJC14 MIRLET7D HOMEZ PSMB8 PRMT7 UBE2QL1 LONP1 POTEM BBS12 DEDD2 EPRS1 CFAP57 C1orf210 BACE2 IFT70B MOB2 MINPP1 ANKRD23 RLN1
DENND1A RBBP5 DLST RAMP3 TFPI2 DHFR PNP FRS3 FOXC2 RWDD3 ARHGEF26 CXCR4 TWNK TBC1D10A OR5K1 RPRML PGM2L1 LOC389765 CALML5 KDM3B NOS3 SOD2 PYCR1 NAP1L2 XPOT
MAD2L2 AARS1 SASH1 BFAR ZBED2 ARHGEF6 CNOT1 LIAT1 EAPP DYNLRB2 VEPH1 STAT4 DIRAS3 BFSP2 ZNF566 FOXJ3 MDN1 PALM3 CNNM3 OPRD1 TUBGCP4 OR2C1 RNF43 CHI3L2 SETBP1
DDIT4 SERTAD1 CCS CRISP3 THOC6 SLC26A9 HLA-DQA1 YTHDF1 ADAMTS1 CAV1 LRIG3 CDCA7L ZNF417 LOC200772 KCNE4 NOP2 USP19 CTF1 CHGB MUCL1 AMPH ZNF148 STING1 RPS24 AADAT
